Organism: Homo sapiens
Source: Enrichr library LINCS L1000 Chem Pert Consensus Sigs
Set type: genes differentially expressed after treatment with a drug or compound
Resource: https://maayanlab.cloud/sigcom-lincs/#/Download

Up-regulated or higher (245):
ACSL5, ADD3, AHCY, AHNAK, AKR1C3, ALDOC, ANKRD6, ANXA2, ANXA6, APOBEC3B, ARHGEF40, ASB13, ASCL1, AZGP1, BCL11A, BEX1, BHLHE41, BMPR1A, BTG2, CALML3, CAPNS1, CASK, CCNE2, CD248, CDH1,
CDH3, CDKN2C, CEACAM1, CEP55, CES1, CFAP20, CFB, CHRDL1, CKB, CLDN8, CLEC11A, CLEC2B, CNN1, COL16A1, COL4A5, COL6A2, COL9A2, CRABP2, CRK, CRYM, CST1, CST3, CTSK, CX3CL1, CX3CR1,
CXCL12, CXCL5, CXCL8, CYBA, CYP4B1, DAAM2, DACH1, DAZAP2, DCN, DEFB1, DGKZ, DLG5, DLK1, DLL3, DMBT1, DPEP3, DSG2, ECHDC1, EDN3, EFHD1, EPCAM, ERBB4, ESR1, EVA1B, EYA2,
FABP4, FADS1, FAIM, FBLN2, FCGBP, FCHO1, FCN1, FHOD3, FIS1, FMOD, FOLR1, FOSB, FRZB, FTO, FZD1, FZD10, G0S2, GABRP, GALNT6, GAS6, GCHFR, GLA, GNA11, GRP, GYG2,
HMGB3, HNMT, HNRNPM, HOMER2, ID1, ID4, IDH2, IDI1, IL27RA, IRAK3, ISG15, ISLR, ITGB1BP1, ITM2C, JCHAIN, KCNQ2, KIAA0753, KIF14, KIF18A, KRT14, KRT15, KRT18, KRT19, KRT5, KRT7,
KRT8, LAPTM4B, LASP1, LGALS1, LGR5, LTA4H, LTB, LTF, LUM, LYN, MAGEA1, MAGEA12, MAGEA3, MAGEA6, MAP2K6, MAPK13, MDK, MECOM, METRN, MMP11, MMP7, MNAT1, MPPED2, MRC2, MSH2,
MSMB, MSX1, MUC16, MXRA5, MXRA8, MYBL1, MYCL, NDC80, NDN, NFKBIE, OAT, OGN, OIP5, OLFM4, OLR1, PACSIN3, PBX1, PCOLCE, PDCD4, PDGFRL, PDZRN3, PEG3, PGGHG, PHLDA1, PITPNC1,
PLCB1, PLEKHA5, PLEKHJ1, PLPPR3, PLSCR3, PON3, PPARG, PRR7, PSMC3, PTGES, PTGS2, PTN, RBBP8, RFX5, RGCC, ROCK2, RPS5, RTL8C, SCAND1, SCGB1D2, SCGB2A1, SCUBE2, SERPINA1, SERPINA3, SERPINA5,
SERPINF1, SERPINI1, SFRP1, SFRP4, SIX1, SLC2A3, SLC39A6, SPDEF, SPINK1, SPINT2, SPON1, SPP1, SPRED2, SPRY4, SSR4, ST3GAL6, STC1, STEAP1, STK10, TAF15, TBX3, TCEAL9, TCF12, TCIM, TF,
TMEM135, TMT1A, TNS1, TP53I3, TPBG, TSPYL5, UBE2E3, UBE2S, UCP2, VAV3, VCAN, VTCN1, VWA1, WFDC1, WFDC2, YWHAH, ZC3HAV1, ZDHHC6, ZNF423, ZNF516

Down-regulated or lower (248):
SASH1, MICALL1, GPNMB, GLUL, PDLIM5, CSF2RB, BMX, DPYD, SERPINB2, CD163, VCAM1, KRT20, VSIG4, FGFR4, ACSL1, EGFR, ALOX5, REEP1, CLIC3, GIMAP6, MFAP3L, ZNF274, ST13, NNMT, CCNI,
TGFBR2, CREB3L2, GRB14, RPS6KA2, TCTN1, TM4SF4, CKAP4, IFI6, FEM1C, PTGER4, RABGAP1L, ABCC3, NFAT5, FEZ1, OAS2, PPP1R3C, HMGB2, DAPK1, SMAGP, GAP43, SLC7A1, EIF1AY, SACS, FPR1, PLA2G2A,
CDH13, EFNB2, IL33R, MYO1D, TIMM17B, F2RL1, CAMSAP2, GPM6A, IL1RN, KAT2B, ALDH6A1, GIMAP4, CEACAM5, CARMIL1, MAFB, PDGFC, SLBP, IGFBP3, NBPF10, CDH5, EIF4G1, CALD1, SLC12A8, PXN, SLC7A5,
RGS1, HS2ST1, LMO3, AHR, LY86, CTBS, MET, DDX60, F5, IL1RAP, CXCL9, F13A1, GRIA2, USP9Y, DDX3Y, VWF, COLEC12, THBS1, KCTD12, QKI, GLDC, NDRG1, MLLT11, HMOX1, PHACTR2,
SEL1L3, DAB2, S100P, CREB1, CYB561, RORA, NRCAM, PCDH17, SCRG1, CCN1, CTSB, FOXO1, NCKAP1, ECM1, PXDC1, CTTN, CADM1, WASHC4, TCL1A, ATP11B, ZFP36L1, LYZ, TIMP3, BGN, CXCL10,
SLC19A2, CAST, RNF11, SCEL, BHLHE40, CHI3L1, NAV3, HBB, GPR137B, SQOR, TDO2, SPOCK1, CPA4, GBP2, LAMB1, NEFM, ATP7A, DNAJA3, TEX30, CSGALNACT1, TSPAN12, C2CD2, ITGA5, AHNAK2, BANK1,
TYROBP, SLC1A1, DAAM1, FABP5, STAP2, TUBB6, CR2, HOXC6, C1QB, TAGLN, MS4A1, EFEMP1, TACC1, LAP3, CDR2, ALCAM, UAP1, DSTN, RUBCNL, VEGFC, PDGFA, PACSIN2, SAMD4A, GLS, DOCK4,
CNR1, CYP3A5, GALNT7, SORBS3, GUCY1A1, C1QA, ARHGEF10, ARID5B, ZMAT3, CCL21, GATA6, NUDT11, SAT1, ENDOD1, PCNA, PTPRZ1, TIMM9, BMP6, GBP1, CDK6, ASAP2, VPS28, SAMSN1, S100A8, IL7R,
CAP2, HMGCS2, CYBB, SLN, ENTPD4, HOPX, CYFIP2, DSE, MMRN1, ITM2B, PLXNB2, WSB1, SLC3A1, ZYX, MN1, CRCT1, SLC38A1, JAG1, RPS4Y1, ADM, TGM3, SPRR2B, TMEM131L, S100A9, ANXA3,
AMIGO2, KDM5D, MAB21L2, FHL1, CD93, IGF2BP3, S1PR1, CD320, GTF2IRD1, CRIM1, MBOAT2, TTLL12, ITPRID2, ME1, SCYL3, COBLL1, RASSF2, NETO2, ARHGAP29, CHST15, CAV2, BLNK, OSBPL10

Gene set: Melantonin-Ii
